Gene list: CRCGN012_HEPG2_24H:J08
Species: Homo sapiens
Database: Harmonizome dataset Carcinogenome Chemical Perturbation Carcinogenicity Signatures
Description: s,s'-1,4-dioxane-2,3-diyl o,o,o',o'-tetraethyl diphosphorodithioate 10.73 um perturbation at 24 h in HEPG2 (Carcinogenome)
Set type: small molecule perturbation
Association: gene-small molecule perturbation associations by differential expression of gene following small molecule perturbation
Measurement: gene expression by L1000 assay

Increased expression (29):
- ALDOC (aldolase, fructose-bisphosphate C)
- PPARG (peroxisome proliferator activated receptor gamma)
- CBR3 (carbonyl reductase 3)
- CCNA1 (cyclin A1)
- CHN1 (chimerin 1)
- PAF1 (PAF1 component of Paf1/RNA polymerase II complex)
- CCL2 (C-C motif chemokine ligand 2)
- TIAM1 (TIAM Rac1 associated GEF 1)
- PPP1R13B (protein phosphatase 1 regulatory subunit 13B)
- NENF (neudesin neurotrophic factor)
- NSDHL (NAD(P) dependent 3-beta-hydroxysteroid dehydrogenase NSDHL)
- DRAP1 (DR1 associated protein 1)
- SRC (SRC proto-oncogene, non-receptor tyrosine kinase)
- LPAR2 (lysophosphatidic acid receptor 2)
- IKBKE (inhibitor of nuclear factor kappa B kinase subunit epsilon)
- LCN2 (lipocalin 2)
- NOSIP (nitric oxide synthase interacting protein)
- GNAI1 (G protein subunit alpha i1)
- PIH1D1 (PIH1 domain containing 1)
- WDTC1 (WD and tetratricopeptide repeats 1)
- TAC4 (tachykinin precursor 4)
- CSK (C-terminal Src kinase)
- TBP (TATA-box binding protein)
- PRR15L (proline rich 15 like)
- PEX11A (peroxisomal biogenesis factor 11 alpha)
- GPER1 (G protein-coupled estrogen receptor 1)
- PEF1 (penta-EF-hand domain containing 1)
- AMDHD2 (amidohydrolase domain containing 2)
- UBQLN2 (ubiquilin 2)

Decreased expression (25):
ST6GALNAC2, DHRS7, TUBB6, HERPUD1, PCCB, KDM3A, TLCD3A, TSEN2, ID2, DPH2, TM9SF3, GNAS, RBM15B, DNM1L, ZNF586, ITFG1, CHMP4B, IARS2, SLC7A5, SLC35F2, TOR1A, LDHD, PEG10, PCK2, ABCF3
